LJP006 MDAMB231 3H-PHA-793887-0.37
Homo sapiens, Enrichr library LINCS L1000 Chem Pert

Set type: genes differentially expressed after treatment with a drug or compound
Resource: https://clue.io/

Up-regulated or higher (24):
AKR1C3 ANXA4 CCL2 GRB7 GSDMB HLA-DPA1 HLA-DRA HPGD JAM3 NPTX2 NTS RBKS RGCC RNF128 SELENOW SEMA3C SHC1 SIDT2 SNAP25 TFPI2 TMEM47 TMSB15A TRIM2 VCAN

Down-regulated or lower (52):
ARL4C, HSD11B1, GATA3, MYC, CDC25A, PIK3R1, SPP1, DDIT4, JUN, BARD1, FZD2, MAP7, DCN, F3, SFN, OAT, GAS1, CDCA4, IFITM1, DSP, ACKR3, EFEMP1, CDC42, ADRB2, CX3CR1,
NAV2, SULF1, SMURF2, KCNK1, PSRC1, SCGB1D2, SIRT3, ADM, BMP4, KLF6, TACSTD2, CCNE2, LTF, CST7, AURKB, SCGB2A2, OSR2, TYRP1, CITED2, FZD7, RRM2, CEMIP, PLK2, C6orf62, ALOX5AP,
RHOBTB3, TMEM176B
